# Arhgap35 (DataSet_11_264)

Organism: Mus musculus
Source: KnockTF
Method: differential expression after knockdown or knockout of a transcription factor or cofactor; direction is not given

Most changed genes, in the source's order (500):
Gm10637, Snora5c, Procr, 1700125G22Rik, 2310002D06Rik, Il1rl2, 4930448K20Rik, Fmod, Or51e1, Mmp21, Speer8-ps1, Or2y1g, Tcp10a, Zfp296, Krt86, 4930583K01Rik, Cd14, Col10a1, Ppbp, Mug3-ps, Il7r, AF067063, Ankk1, Gm10754, Prm3,
C330024C12Rik, Pglyrp1, Ssxb1, Iqcf1, Tmem252, Ccl6, Cuzd1, Fam110c, Obp2b, Pah, Rhox5, Six1, Vsig1, Zdhhc11, Zp3, 1700069L16Rik, Rnase10, Vmn2r57, Slc22a6, Nlrp4c, Or55b4, Rhox4d, Gm9199, Dppa2, 1700049E15Rik,
4933431G14Rik, A430090L17Rik, C5ar1, Ccl7, Cyp2c70, Cyp2g1, Foxi2, Gm5122, Gtf2a1l, I830077J02Rik, Krt25, Lum, Nags, Npvf, Or10v1, Serpinb5, Slc15a5, Slc47a2, Tmem200b, Trhr2, Ttr, Usp26, Ms4a3, H60c, Mgl2,
Hkdc1, Ltb, Tcstv2c, Cstad, Iyd, Plin1, Alyreffm17, Otx1, B020004C17Rik, Gm4827, Slc38a8, Rsph6a, Klhl38, Nlrp10, Oscar, Csn1s2b, Oaz1-ps, Muc15, Lamp3, Galnt5, 9030204H09Rik, Cyp2c29, AY512915, D030025P21Rik, 4931440J10Rik,
4933400C23Rik, A630076J17Rik, Ankrd48, Aqp8, C030018K13Rik, Catsper3, Ccl4, Cct8l1, Cdh19, Cryba4, D030024E09Rik, D16Ertd519e, Epx, Gdf2, Gjb4, Gm15413, Gm21057, Gm3402, Gm5420, Gm8633, Igfbp1, Klk13, Morn3, Nek10, Ntn5,
Or2y1b, Or2k2, Osgin1, Pnliprp2, Prl8a2, Rfpl4, Slc7a9, Snord55, Spatc1, Tcl1b3, Tex24, Tnfrsf8, Tnni3k, Tnnt3, Trim42, Tshb, Ttc23l, Oxt, Dlx5, Nr2e3, Snord68, Gm14858, Tnnc2, Psg21, 4930429D17Rik,
1700091H14Rik, Habp2, Gcnt3, Il12b, Lrit2, 4930447K03Rik, Gm15997, Tas2r137, Cldnd2, Acnat2, Evi2b, Gcsam, Dazl, Trim12a, Mill1, Krtap5-20, Rec8, Atp6ap1l, Dbh, Dynap, Egr4, Gm13290, Hrct1, Ibsp, Ncf4,
Pax4, Snord45b, Serpinb1a, Atp6v0d2, Rbmyf5, Rbmyf6, Smok4a, Dhrs9, Mug7-ps, Snora43, Klk14, Ascl3, Mrgprh, Gm19689, Oas1g, Cyp2c65, Eras, Hmx1, Myl1, Snord71, Sun3, Cd8b1, Rslcan18, Ugt1a7c, Gm12295,
Gm20750, Snord100, Tex22, Tex29, Tldc2, Tmem202, Aurkc, Gm5878, D630029K05Rik, 4930584F24Rik, Stra8, Plxnb3, Tlr6, 4930518P08Rik, Alpi, Akp3, Runx3, Myom3, AI606473, Vmn2r11, Ttll8, Vmn2r83, Kcna7, 4930474H20Rik, Kiss1,
9130015A21Rik, Ucp3, Pdx1, Gm6654, 1600014C23Rik, 1700028I16Rik, 1700057H15Rik, 1700060C20Rik, 2010016I18Rik, 2410003L11Rik, 4930448H16Rik, 4930461G14Rik, 4930579F01Rik, 4932415M13Rik, 4932435O22Rik, 4933430M04Rik, A930003A15Rik, A930018P22Rik, Akr1c21, Apoa5, Apol11b, Atp4b, Casq2, Cblc, Cd86,
Ceacam9, Cldn14, Cldn4, Cpz, Defb36, Fcna, Fev, Gata1, Gfi1b, Glipr1l1, Gm2721, Gm4566, Gpr142, Gzmk, Hp, Igll1, Il17f, Il22, Inhbc, Kcne3, Kctd19, Krt77, Ldhc, Ldlrad1, Lypd4,
Mall, Mep1a, Mfsd6l, Morc1, Mybpc3, Nxf3, Oas1f, Or10g1b, Or5p54, Or13a25, Or13j1, Otop1, Pfn3, Pgpep1l, Pinc, Pkhd1, Plac1, R3hdml, Saa3, Satl1, Scgb3a1, Slc34a3, Slc51b, Slc5a1, Snord14a,
Snord15a, Steap4, Tcf21, Tmem255b, Tnfaip2, Trim38, Vmn2r42, Wdr64, 4933408J17Rik, Ct45a, LOC100043315, Speer4d, 4930573O16Rik, Msr1, 4930593C16Rik, 4932414J04Rik, Apol10a, Six6, Cd3e, Nlrp4g, Ctla2b, 2310015D24Rik, Spata25, Cbr3, Gm11992,
Gm13498, Akr1c14, A930001A20Rik, Ms4a4b, Hsd17b3, Snora64, 1700112J05Rik, 4930590L20Rik, AU021063, Tlx2, Zfp572, Or2ag2b, A830019L24Rik, Speer4a2, Enpp6, Or6z5, Abcb11, Gata6, Ptprh, 9330182O14Rik, Muc6, Gm20756, Kng2, 4930529K09Rik, Hoxb13,
1700034K08Rik, Ppp1r3g, 1700019A02Rik, Prss22, Agt, Bpifb5, Ccdc42, Comp, Gm20755, Hephl1, Klk4, Krt20, Mov10l1, Myo7b, Or52b1, Speer5-ps1, Trim61, Umodl1, C630028M04Rik, Lif, C730036E19Rik, Xlr5a, Fer1l5, Krtap5-3, D630024D03Rik,
2810442N19Rik, Ocm, Il23r, 1700051A21Rik, Chrna10, 1700019E08Rik, Irgm2, Gipr, Glra4, Snord45c, Capn8, Nlrp4a, Slc7a13, Tcp10c, D1Pas1, Il1rn, Nxpe2, Altre, Or4k50, Ugt1a2, Fut1, Gm10804, 1700016L04Rik, 1810062G17Rik, Ampd1,
Casp1, Chrdl2, Entpd8, Folh1, Gm10373, Ntrn4it1, Gm266, Grxcr2, Il1b, Il6, Kcne1, Klk10, Klk12, Krt15, Mcoln2, Mroh5, Prl8a8, Prss45, Rnase1, Rprml, Serpina3g, Trp73, Hlx, Foxl1, 5031410I06Rik,
4930417O22Rik, Scarna13, 1700095A21Rik, Cldn22, Mucl1, Slfn2, H2-M10.5, Serpinb1b, Raet1e, Tektl1, Hemgn, Snora3, Serpina9, 1700102H20Rik, Gm6902, Drc12, Skint3, 5730420D15Rik, Rhox12, Zpbp2, 4930447N08Rik, 1700010K23Rik, Tubb2a-ps2, Gbp4, Cyp2d40,
Rp1, Cyp2a5, 1700029B22Rik, Akap14, Crct1, A930001C03Rik, Fbxo40, Antxrl, Frmd7, Snord53, Aldh3b2, Zfp735, Asgr2, Ms4a6b, Klrk1, Abcc2, Tgtp2, Susd3, 1700025K24Rik, Ces1f, Or55b10, T, Timm8a2, Alox15, Ccrl2,
Ces1d, Clrn2, Dsc3, Edn2, Sack1b, Fer1l4, Gja10, Gm11468, Htra4, Rab44, Spata19, Speer4a1, 4930509E16Rik, Gm11426, Cd247, Skint10, Cnga1, Cyp2ab1, Cldn5, Speer4e1, 2900057B20Rik, Nlrp9b, Gm3279, Cacna1s, Ifit3
